FGFR2
Homo sapiens, Enrichr library LINCS L1000 CRISPR KO Consensus Sigs

Set type: genes differentially expressed after knockdown, knockout, mutation or overexpression of the named gene
Resource: https://maayanlab.cloud/sigcom-lincs/#/Download

Up-regulated or higher (247):
IGFBP2, EIF3L, LAMP5, TUBB6, LMCD1, FNDC3B, CRABP2, LYN, LIMCH1, RGS1, ACLY, TM4SF20, NUPR1, MAGEA11, SMAD6, KLK11, EN1, CDR2, CEACAM1, PDZD2, SELL, TAC1, HNRNPA1, SCG2, MMP13,
ALDH1A3, NES, SLC7A7, PHIP, MSN, S100A10, TOX3, TTC17, CLU, CEACAM6, ELOVL6, GAPDH, LANCL2, CX3CL1, UTP14A, TGFB1I1, IFI44L, SLC7A11, ABCG2, CD44, ARHGDIB, HAND1, FEZ1, CRABP1, REEP1,
GPRC5B, ASNS, RTN2, EPHX1, CHGB, PMP22, ATF4, MKI67, FABP5, PABPC4, CSRP2, ZW10, CXCL10, JAM2, ROPN1B, GAL, SLC25A13, TM4SF1, HEY1, TGFB2, DLK1, KDM3A, MYCBP2, CSTA, MEIS1,
CREB3L2, GJA1, PLPP2, HEATR1, RSL1D1, AKT3, TNS3, TPM2, SF3A1, MPPED2, HSD17B6, RBM34, SORBS2, LAMP3, HLA-DPB1, PLXND1, ORC6, SPINK2, MAGEA3, CENPE, BMP4, XRCC5, CDH2, SLCO1B3, RASSF2,
APOC1, AOPEP, PDE4B, CADM1, GPR137B, FBXO21, FGF13, KAZN, BHLHE41, NTS, ZMYND8, NLRP2, GGT1, EIF3D, DENND2D, GSK3B, VLDLR, PALLD, CNTN1, CTTN, KYNU, HS3ST3A1, GABRP, SLC25A6, SOX9,
RPL36, ELF5, ANOS1, REG3A, ST6GALNAC5, BTG3, IGSF3, ATF7IP, TIMP1, ERP29, KRT18, TUBB2B, ASS1, MAP7, HSPH1, RUNX3, TNFSF10, LAPTM4B, INPP4B, COL10A1, HSPA1A, TNFRSF21, AMIGO2, UBE3C, VTCN1,
ITPKB, GPC4, SLC12A2, RHOBTB3, CA2, GSTP1, AKR1B1, TFRC, ABCC5, PLK1, TNIK, TMEM131L, HIC2, COL11A1, MAPKAPK5, ARHGEF3, ETFB, RBP1, GOLT1B, DPYSL3, COCH, SNX11, FXR1, KLK10, NBN,
SYNM, HMBOX1, EFHD1, CHAC1, ADAM12, TNC, CALD1, FAR2, HERC5, ANXA1, SLC6A14, PTN, TRAF3IP2, FRZB, CRYAB, MID1, HACD3, PLAAT3, PPFIBP2, MAOB, CIAPIN1, MAGEA6, SST, BASP1, POLR1D,
SUV39H1, KRT81, BST2, CDH11, ZC3HAV1, ROBO1, STAC, PEG3, TBX2, SGCB, KRT7, PLAC8, STK26, HEPH, HLA-DRA, MAB21L2, KCNN4, TLE1, DNAJA3, PROM1, GBP2, MAP4K4, PAPSS2, MATN2, ST6GALNAC2,
PDLIM3, PIR, TMEM135, NPEPL1, HSPB8, RXYLT1, TENT5A, MALL, SLC5A6, MLF1, NID1, CHN1, ADA2, TCTA, CHI3L2, OLFML2A, MX1, GPX7, SLC5A1, VAV3, ARL4A, HIRA

Down-regulated or lower (247):
FGL2, CD52, MYH10, ADGRG1, BIRC2, HAL, GNA15, ANXA4, NEIL1, UAP1, MPZL2, DERA, NR2F2, MOXD1, CYBB, MSRA, UBE2E3, ZFP36L1, NAMPT, CAMK1, IL1R2, CAB39, LYZ, PPP2R5A, CAP2,
TRHDE, EPN2, ZNF395, ADD3, ATP11B, HMCES, NRGN, EMP3, PPP3CB, EIF1AY, STAB1, F2RL1, ADH1B, WSB1, CDCA4, MME, WASF1, NRP1, IRS1, EIF4G1, TRIM8, ANKRD28, PCOLCE2, EIF5A, FAM3C,
NUP133, FHL1, TJP2, SPRY1, F13A1, GCA, P2RY14, ADGRL3, RPS4Y1, DUSP6, CTDSPL, ATP6V0D1, AP3S1, DPYSL2, TFF1, ERAP1, GNLY, CLEC4A, STEAP1, RTN3, ARF4, PPP2R2A, SLC37A4, PTP4A2, PLEKHF2,
PTGIS, CYFIP2, TNFAIP8, HIGD1A, DEFB1, TXNIP, PPM1B, TACSTD2, APMAP, THYN1, MAOA, PCP4, DDAH1, THBS1, ATP2B4, FCER1A, FBLN2, RHOB, ARAP2, S100P, SPINK1, CDKN2C, PJA2, PSD3, HNRNPL,
SORBS1, WASHC4, SP3, RTN1, SRI, GZMB, SUB1, SERPINB2, CPM, RCAN2, NT5E, TSPAN5, CXCL8, LTBP1, GBE1, FCGRT, GNB2, LMO3, BLNK, GPR87, ZBTB16, RAB11A, RAB25, ARG2, G3BP1,
GUK1, TGFBR3, HBS1L, BNIP3, CXCL2, PRR7, TSNAX, DHRS2, EGR3, TCF4, NEDD4L, COL15A1, BPIFA1, RGCC, KDM5D, MAP4K3, MMP1, MAP1LC3B, ITSN1, MCOLN1, BEX1, GATA2, LRIG1, ANPEP, SCG5,
CD9, AQP3, CASP2, PTGS1, BIN1, ADIPOQ, TFPI, ANXA5, TM7SF2, CPA3, KRT2, CKAP4, TBXA2R, CCL13, PCNX4, ECI2, UBE2A, SLC39A6, LST1, SNRK, MBNL1, FGG, MFAP5, TNFRSF25, MUC5B,
NMT2, COL6A2, MCTP1, CLK4, IMPA2, DBN1, SLC38A2, TPSAB1, EMX2, SRGN, ID1, SLCO4A1, PLN, SLC26A2, CLTB, DAB2, PTGER3, CAPZA2, UGDH, STAU1, AOX1, SLC27A3, RBP4, SOD2, ATF1,
COL6A1, NUSAP1, LTB, WTAP, PCMT1, KRT1, ADAT1, ABHD3, SEMA3C, PLA2G2A, DIMT1, TPSB2, KDELR2, CA12, MBOAT7, ASF1A, PPP3CA, AGRN, CDA, TXNDC9, LACTB2, NPY1R, ID2, UBE2M, IPO13,
CHCHD7, NAT1, KLF2, PTX3, SDF4, CXCL3, PRKAR2B, KDSR, FBLN1, DSC1, MAT2B, SCUBE2, ARG1, CDKN1B, CST7, ATP6V1D, G0S2, PTP4A3, TIPRL, PDZK1, TMEM14B, S100A4
